# CRCGN013_HEPG2_24H:L19

Organism: Homo sapiens
Source: Harmonizome dataset Carcinogenome Chemical Perturbation Carcinogenicity Signatures
Set type: small molecule perturbation
Association: gene-small molecule perturbation associations by differential expression of gene following small molecule perturbation
Measurement: gene expression by L1000 assay

2-methyl-1-nitroanthraquinone 20.2 um perturbation at 24 h in HEPG2 (Carcinogenome)

Increased expression (408):
CDPF1, INPP1, BLCAP, TIMP2, LRP10, ABHD4, KIFBP, P4HTM, BZW2, CTSL, DUSP14, DYRK3, MICALL1, NR1H2, FHL2, LSR, GPC1, PMAIP1, TUBB6, DDB2, TERF2IP, IER3, DYNLT3, TOMM34, CCDC92,
NPDC1, IL4R, ADGRG1, STX1A, KHDC4, FOSL1, CNPY3, ASCC3, GADD45A, DHRS7, MAP7D1, PRKCD, TWF2, LGMN, CGRRF1, SLC35F2, MCOLN1, RAB11FIP1, TXNRD1, MVP, CLPX, SHC1, RALB, P4HA2, DUSP6,
ALAS1, UBQLN2, KDM5A, CYCS, DUSP11, LAP3, SMAD3, PSMD2, DNAJB2, NISCH, PTPN1, INPP4B, GPR87, UBE2Q1, EGR1, ANKRD10, BAD, MOK, FAM110D, THSD1, EOGT, ACOT9, CAB39, PRKRIP1, ADO,
RAB9A, MACF1, PLOD3, PPIE, TMEM115, H2BC21, KLHL21, SQOR, PLEKHH3, HCFC2, ZBTB43, UBE2H, SMIM40, TICAM1, DNMT3A, CSNK1E, H2BC12, STIMATE, FASTKD5, KEAP1, NAA35, RFNG, TIGAR, SERINC1, AFF4,
KDM3A, DNM1L, AKIRIN1, ZNF557, FASN, QRICH1, RNF25, TRAPPC14, PRRG2, APLP1, LCN2, PROCR, RIPK1, JAG2, ABCB9, TBPL1, TEAD3, PLSCR3, COG7, PLK3, APBB1, XPC, GATA2, PRAF2, SPATA20,
ZNF79, IP6K2, ZMAT3, PLEK2, MINDY1, ARID5B, KLHL36, CFLAR, CASC3, OFD1, SLFN12, RASAL2, PIGT, MAPK13, USP19, ATP6V1H, RGPD1, CIC, TRIM8, PLEKHB2, PMS2, DNAJB5, TP53BP2, SSBP2, UNC13D,
PLEC, PHLDA2, TNFRSF10B, TIPARP, MCCC1, SMPDL3B, EMC7, COL4A6, ASB8, PSMB8, CYTH2, MYNN, STXBP2, MAFG, EPHB2, TRIM11, GFOD1, POMT1, GNAI1, ULK1, MEGF8, ATG9A, ADAMTSL2, CLPB, GNL1,
NPIPA6, PHLDA3, ZNF350, CSRNP2, MBTD1, CEL, LAMC2, VPS37B, ADGRE5, ATG16L1, EPHA2, PPARD, RABGGTA, TCIRG1, TSC22D3, GABARAPL1, MMADHC, FBRS, POLD4, TBXA2R, GRB10, RRP12, SGCB, TOR1A, DLGAP4,
COL4A5, ZNF362, MAPK12, PRCP, EIF2B2, MARCHF5, BPNT2, MAD2L1BP, MEAK7, HSPA1B, MEF2D, AEN, ZNF394, PHAF1, CRYGC, RSPH10B2, CDK5RAP1, YY1AP1, GBX2, RSF1, ZNF195, GATA3, CLIP4, BECN1, TUBG2,
TCTA, ZNF358, IGHMBP2, FBXO2, ROBO3, PRKCQ, TEX10, OGDH, DUSP7, MTHFD2, PRR7, KPNA6, KDM6A, ZNF212, TMEM132A, ABCC10, TSEN2, RIOK3, EPN2, IRX4, BMP1, MAPKAPK3, ANKRD2, GTF2H3, NGRN,
GTF2B, PLA2G4A, DAPP1, AMPD2, TUFT1, SLC29A3, ETV6, HECTD3, GDI1, HOXA1, KLK5, ERCC5, SCG5, RAB11FIP2, LTBR, NSUN3, FKBP14, WDR26, OGDHL, LAMA5, HBEGF, APOBEC3C, DYRK1B, SCPEP1, ANKRA2,
COL17A1, SERINC3, PCSK1N, VEZT, BTN2A1, IER2, DNASE2B, ATOSB, ZFP36, EAPP, DDX27, GTF3C4, BMP8B, BAK1, EGF, TREM2, BCL10, VAT1, KCNK1, STYK1, HOXD3, CA2, DEGS1, TP53TG5, SNX16,
LOC124904942, LRRC41, MMP1, ELMO3, HAND2, LIF, PI4KB, CLSTN3, RYBP, YIPF3, TMEM33, S100A2, IFRD1, CDR2L, ARC, SNAI2, HTATIP2, EVX1, MBOAT7, AKAP8L, SIN3B, HCCS, FBXW7, MKLN1, DOHH,
ATP6V1D, ZNF721, ITCH, GIT1, POLL, C2CD2L, PYGO1, AP3M2, TNFRSF10D, ELF4, KMT5A, TEX264, CAVIN3, RNF34, GABRE, ULBP2, BTG3, MYO6, CSNK1G1, TAF1C, IKBKB, FNBP4, UFM1, IST1, PRKAA1,
ZBTB32, SRC, RGCC, GRN, RUSC2, RRAGC, THBS3, SLC25A16, TMBIM6, GHITM, SPINT1, NME8, ZNF335, ARPIN-AP3S2, ADRB2, ATP6V0D1, CDK5R1, YPEL5, SLC12A9, MMP24OS, FRMD4B, ZFTRAF1, PPP2R2D, TNFRSF11A, ADAT1,
HSD17B14, ZFHX3, SLC9A1, NUP58, CDIP1, S100A4, NRDE2, RAB38, TMCO1, DAGLA, GPN2, DIP2A, DUSP28, DNTTIP2, HPSE, SLC22A17, VDR, ATG2A, SSX1, GIPC1, GPR183, TNPO2, ATG2B, EMC3, MYOF,
EMSY, TUBA4A, KLHL24, GTF2H2C, ANXA8L1, PHACTR4, MAPKBP1, CLK3

Decreased expression (387):
STUB1, PYCR1, FGFR4, LSM6, C5, PECR, TIMM9, CCNA2, NIPSNAP1, CDC20, RPS4Y1, SLC5A6, C2CD5, CEBPA, AURKB, PKIG, MYBL2, TLCD3A, BLMH, B4GAT1, PLEKHJ1, ETFB, UGDH, HMGCS1, GALE,
TOP2A, PSMG1, ZW10, PCCB, PGM1, RUVBL1, PSRC1, TMEM97, SOAT2, AKR7A2, POLE2, MRPL12, CCNB2, PPP2R3C, HEATR1, FDFT1, CDK4, ICAM3, TCTN1, LBR, HADH, ITGAE, NRIP1, CDK1, PLK1,
HERPUD1, RSU1, PCBD1, HSD17B11, GPC3, AMDHD2, PHKB, IARS2, PXMP2, HMGCR, HMGA2, PLS1, PROS1, CHMP6, NUP93, MAP3K4, SLC37A4, ANO10, BIRC5, DENND2D, NFIL3, SLC25A13, STMN1, DDX3Y, APOC3,
DCXR, SCD, APOA2, ECH1, MAP4K4, AHSG, APOM, APOB, DAG1, LSM4, ITIH2, EPB41L2, RFC2, BUB1B, CENPX, MTTP, A1CF, SLC2A10, G3BP1, MNAT1, ANXA7, SCCPDH, SERPIND1, USP1, CLIC4,
ASPSCR1, APOH, KIF14, USP6NL, STAP2, NME4, ZNF83, LGR5, HACD3, KLHDC2, ISOC1, KIF15, ALDOC, PCK2, AGMAT, HSPB1, SNF8, PAFAH1B3, CCNB1, TEDC2, LMNB1, AMBP, PCYT2, ST6GALNAC2, CPB2,
CENPA, ASGR1, KDELR2, ZDHHC6, GALK1, SMC6, MRPL23, SEPHS1, SPDEF, MBL2, ITGB3BP, APOA1, RPIA, ORM2, SERPINC1, PPP2R5E, PPM1H, LOC124907782, CLTC, NT5DC2, ERBB3, HS2ST1, SULT2A1, ERO1A, IGFBP1,
PTGES3, MSH6, ITGB1BP1, CDK2AP2, PYGL, NUP85, MSH2, DCK, SLC25A10, RNASE4, AURKA, LMBR1, PIPOX, FABP1, RBKS, LSM2, POLR2I, SAA4, PGAM4, SLC2A6, FBXO5, NUCB2, KIF18B, TFF3, IGFBP2,
GDPD3, CDKN3, SDF2L1, ORM1, GINS2, SLC25A1, ANG, PRPSAP1, ARID3A, COA3, IDH1, SUV39H1, KHK, DLGAP5, DHCR24, MAD2L1, ENOPH1, SRSF3, UBE2L6, SNRNP25, PAH, BRD7, RPS5, ACO1, CTNNBIP1,
MRPS16, PSME1, CEP63, GSTM2, PHGDH, RNF130, BNIP3, TCTN2, C4BPA, H1-0, KIF4A, OCEL1, ANGPTL8, ANXA6, DTYMK, GET1, NR1H4, MBNL3, SRBD1, GMDS, MRPL11, DENND10, LSM5, ABCG5, DERA,
TRAPPC4, GPX4, NUP37, TRMT5, ZMAT5, FGG, PARP1, ASPM, UQCR10, PDIA6, PFKL, SLC11A2, HNRNPA2B1, RHOBTB1, RPS6KC1, SLC7A9, IDI1, MIS18A, ZNF835, MAOB, LAGE3, ELP4, ASF1B, MVD, FGA,
NUPR1, LYZ, POLR3K, DNPH1, TRAPPC3, ATL2, WDR18, USO1, SERPINA1, PDIA4, EMC9, ALG6, UXT, ALDH4A1, TMPO, HSPE1, TMED10, PDSS1, SLC27A5, NTS, FZD7, DECR1, ATP7B, SERPINA3, KIF11,
CTSE, MTFR1, COL6A3, COPZ1, POP5, RBP4, ANAPC15, SH3D19, SERPINF1, HMGB2, TMCC1, PEPD, DEFA6, MSMO1, C4BPB, SKIC8, GOLPH3L, ADH6, CACYBP, ALDH1A1, OIP5, LSM3, MYL4, NUDT1, SLC2A2,
HNRNPC, RBX1, SDC2, PRUNE1, SLC30A10, ECT2, TM4SF5, METTL4, PROX1, VASH2, MTERF3, CDC25B, DIXDC1, SERP1, SLC7A5, HNRNPA3, MYO10, SYNE2, GDI2, PEG3, LSM7, DEFA5, WWOX, DHFR, SAP30,
BCAS3, P4HB, STX10, DNAJC15, ZNF747, TLR5, MCM5, PMS1, TBC1D16, LOC102724560, HIBCH, MCM10, CXCL6, PUM2, ERH, ACTMAP, SNRPA, CAPN6, HMOX1, DEK, ARL6IP4, VKORC1, COMMD10, STX8, CDC6,
COPS7A, TBCE, DUT, GMPPA, GNAS, PSME2, SHMT1, ASGR2, CZIB, CYP27A1, CHEK1, PIGF, LGALS8, PHF10, ARL2, NSMCE4A, PEG10, ADI1, STAC, FOXA2, FBF1, IQGAP2, KDM5D, QPRT, POLR1A,
PLCXD1, MEFV, TFB1M, MYL9, TIMM13, IMPA2, UBE2C, MAT1A, YME1L1, DPYSL2, DET1, PAGR1
